Silenced gene: DYNC1LI1
Species: Homo sapiens
Database: CM4AI KOLF21J CRISPRi Gene Perturbation Atlas, Harmonizome

Up-regulated genes (244):
ABTB1, PECAM1, GPAT2, NOXO1, MYO16, NPTN, GPR35, SLC36A3, COL20A1, CXCR4, OR5H2, PARM1, CA9, C11orf86, MYO1C, CXorf58, SYNPO2L, CDC37, NPY2R, TRIM72, ZNF304, MORN5, VIT, BDKRB1, NRROS,
PCDHGA2, PNLDC1, LIN7B, SCT, BTG4, IL2RB, RNF222, SND1, TIA1, ZNF703, DCST2, VCX3A, CCDC179, TPPP, RNF220, TMEM272, FGF18, A1CF, SLC25A45, COQ4, BBOF1, PWP1, MESP1, COL5A3, SMAD7,
STARD6, ACVRL1, CETN2, ELF4, GABRR3, SYDE2, ABHD1, ENTHD1, TPSD1, DNTT, NLRP3, GJB3, TARP, TMEM9B, UBA5, EBI3, RAD9B, CPZ, SPMIP10, SLC22A8, ACER1, LIPH, AHSG, VXN, CD300A,
ERN2, HTR1E, SLC5A1, CLDN2, ASMT, RBP1, ABCA13, GLB1L, ZNF679, MROH2A, COMMD7, SYPL2, ARHGAP24, OPRK1, SERTM1, DMRT1, TAS2R31, SLC16A8, SLC22A4, MRPL41, FAM107A, FOXP3, IRAG2, B3GNT4, FGF23,
SLC46A3, MESP2, RBMS2, TMED6, CD8A, EPGN, VWA3A, PGA5, NAT16, BFSP2, NPIPB7, SLC7A5, VTCN1, C1orf146, TEX52, SMIM17, WLS, PTPA, GOLGA7B, HTR6, SAT2, PRG4, SPATA2L, SLC22A6, RAB7B,
AQP1, SLA2, NUP54, GRK1, TAS2R9, LY6K, FLOT2, PSAPL1, CALML5, CA7, OTOP3, ANP32B, SFN, DGAT2L6, LOC124902694, CD34, ZC3H11D, POLR2J2, NR1I3, VCPIP1, AWAT1, LST1, NRGN, MYL10, BCL2A1,
KIF19, CDKN2A, SLC25A34, LRRC61, MOS, ADAM33, IL5RA, SERPINI2, WIPF3, CABCOCO1, TERF1, HPF1, SNPH, P2RY6, CPAP, ZSWIM2, SPATA31H1, AXDND1, CX3CL1, ZNF491, CCDC170, DEFA4, SOX4, DPY19L3, ARPC2,
ECE2, ZC3H12C, CARD18, FGR, CAB39, SP6, CATSPERH, BAIAP3, BMP8B, ADAM17, FRMD1, STRIT1, STAM2, CALD1, PLAAT2, APOBEC4, CFAP97D2, ANKRD65, ATF7, YPEL4, PRSS22, SVEP1, GSTT2, NUTM2D, PPP1R3A,
CENPE, DPF1, F2, AGER, SLC4A9, GHRHR, APBB1IP, LRRC8E, CDC73, IFNGR2, GJA3, AIFM3, FAM241B, OR10A2, IER5, KCNS1, TAFA3, HAO2, RAPSN, TMPRSS4, TLR8, RSPH10B2, VSTM1, UCP1, CIROP,
SMIM41, MYT1L, SDR9C7, PRSS8, SMIM31, IL12RB1, CHST5, ZC3H12D, ITGA11, CH25H, TIGD3, SLC38A8, MPIG6B, RGPD6, COPE, BUB1, ERVW-1, LCN2, NAXE
